Set: BB-75-XU05_10uM
Species: Homo sapiens
Database: Harmonizome dataset NIBR DRUG-seq U2OS MoA Box Gene Expression Profiles
Description: Dose=10uM, Scopoletin, LDL Antioxidants;Inducible Nitric Oxide Synthase (NOS-2) Inhibitors;Nicotinic Receptor Agonists;Acetylcholinesterase Inhibitors targeting ACHE, NOS2 (Novartis, 5280460)
Link: https://pubchem.ncbi.nlm.nih.gov/compound/5280460
Set type: drug perturbation
Association: gene-drug perturbation associations by differential expression of gene following drug perturbation
Measurement: gene expression by RNA-seq

Increased expression (1):
- BLOC1S1 (biogenesis of lysosomal organelles complex 1 subunit 1)
